Gene list: GSE169571 3 V 1 DEXAMETHASONE MOUSE
Species: Mus musculus
Database: Enrichr library RummaGEO DrugPerturbations 2025
Study: GSE169571
Set type: genes differentially expressed after treatment with a drug or compound
Resource: https://rummageo.com/

Up-regulated or higher (11):
Btbd8, Cd28, Col19a1, Lenep, Lrrcc1, Mlec, Mroh6, Prkg1, Rps6kc1, Sfxn3, Zfp641

Down-regulated or lower (16):
Sbf1, Actn3, Nek6, Grem2, Gdpd5, ZNF180, Slc2a3, Npnt, Shc2, Dkk3, Tmem100, Rpsa, Gadl1, Neto2, Pla2g7, Phf7
